Organism: Homo sapiens
Source: Harmonizome dataset Tahoe Therapeutics Tahoe 100M Perturbation Atlas
Set type: drug perturbation
Association: gene-drug perturbation associations by differential expression of gene following drug perturbation
Measurement: gene expression by RNA-seq

Increased expression (100):
HSPA5, HSP90B1, DCBLD2, ELL2, NPM1, NFKB1, ERO1A, NAMPT, SDC4, TFG, FAM13A, RYBP, NCKAP1, FXR1, ABTB2, EEF1A1, ZNF292, UBA6, USP3, PDIA4, MAL2, HSPA8, CCNL1, DHX9, ASPH,
VGLL3, TXNRD1, MYO5B, RLF, TRIO, ATP2B1, MARCHF6, IRF6, RICTOR, CDC73, USP9X, KDM3A, SMG7, APP, SGMS2, PAPOLA, DYRK1A, LAMC2, MSMO1, TOP2B, DHX15, BHLHE40, KHDRBS3, HIVEP2, NFKBIZ,
PPME1, NUP58, H1-4, CORO1C, UBE2E2, KIAA1217, ATP13A3, ANXA5, RIPK2, LRRC1, ANO6, ECT2, CTNNB1, GLS2, IL6ST, TMEM39A, LTA4H, MAP4K5, SEL1L, BIRC3, HIF1A, UGDH, SHROOM3, G2E3, CNOT4,
AHR, ANXA1, TMEM131L, HBP1, CLINT1, RRAS2, GARS1, HDAC9, KPNA1, MLF1, ATF3, TNIP1, C3orf52, BTAF1, CPNE8, PPP1R15A, NEK7, FOS, RYK, EIF4G2, HNRNPA2B1, RBM33, FAR1, RNF19A, USP12

Decreased expression (100):
FTL, PTMA, GAPDH, ACTG1, TMSB10, POTEF, RPL35A, LPP, IFI27, S100A6, TPT1, HSP90AA1, LIMCH1, S100A10, RPS8, RPLP1, ISG15, FBXO32, RPS6, FN1, RPS23, RPLP2, RPS29, RPL23, TPM4,
RPS19, RPL34, IFI6, IGFBP3, HLA-A, RPS13, RPL37A, EIF1, HLA-B, RPS3, IFITM3, RPL8, SOX4, EXT1, RPL9, IFITM1, RPL37, RPS27, RPS25, CCND1, RACK1, RPS27A, VIM, RPL31, RPS12,
PABPC1, KRT7, RPS14, PKM, S100A9, CSTB, MDK, TMSB4X, RPS17, HSPB1, VEGFA, RPL19, P4HA1, UBC, ITGA2, RPL15, RPL12, TPI1, RPL11, RPS21, HMGA1, UQCRB, EEF1D, LDHA, GNAS,
SACK1A, HSP90AB1, GPRC5A, LMNA, F3, SLC38A1, RPS10, RPL28, ZBTB20, ENO2, RPS15, TM4SF1, RPL27A, RPS11, RPS16, RPLP0, WSB1, FTH1, SAMD4A, CD63, ALCAM, RPS24, YY1, TMEM165, NUCKS1

Gene set: Celecoxib_NCI-H2347
Celecoxib perturbation in NCI-H2347 cell line (Tahoe Therapeutics)
